Set: CPC015 A549 24H-ketorolac tromethamine-10.0
Species: Homo sapiens
Database: Enrichr library LINCS L1000 Chem Pert
Set type: genes differentially expressed after treatment with a drug or compound
Resource: https://clue.io/

Up-regulated or higher (83):
ABCC8, ABCD3, ACAA2, ADAP1, ADCY3, ADCY9, ADH5, ADRA1A, ADRA2A, ADRA2B, AKR1C2, AMPD2, ANP32A, ANXA2P1, ANXA7, APBA1, APOBEC3A, ARFIP1, ARHGAP11A, ARID1A, ARID5B, ATF7IP, ATP2B1, ATP5PF, ATP6V0E1,
AURKA, BCL6, BMP3, BTBD2, BTF3P11, C11orf71, C1orf35, CACNG5, CASP1, CCDC144A, CCNB1, CCT8, CDC14A, CELF3, COLGALT2, CRISP1, CTAG2, CUL5, CYP1A2, CYTH1, DGCR6L, DNMT3L, DPM2, DSN1, DYNLL1,
ECHDC2, EDNRA, ESR1, FBXL6, FBXO24, FOSL1, FRZB, GABBR2, IL13RA1, IL16, KCNQ1, KIF1B, KLHL26, LAP3, LGI1, LIMCH1, LMO4, MTMR1, NOL3, NPBWR2, NPM1, PLS1, PRCP, RASGRF1, RTF2,
SMYD3, SORBS3, TAX1BP1, TRIM13, URI1, USP14, ZNF451, ZSWIM1

Down-regulated or lower (89):
- ARHGAP35 (Rho GTPase activating protein 35)
- GYS1 (glycogen synthase 1)
- SNHG20 (small nucleolar RNA host gene 20)
- KRT5 (keratin 5)
- EED (embryonic ectoderm development)
- ANO1 (anoctamin 1)
- JPT2 (Jupiter microtubule associated homolog 2)
- GDPD5 (glycerophosphodiester phosphodiesterase domain containing 5)
- CALY (calcyon neuron specific vesicular protein)
- PRR5 (proline rich 5)
- SATB1 (SATB homeobox 1)
- LAMB4 (laminin subunit beta 4)
- DAXX (death domain associated protein)
- XBP1 (X-box binding protein 1)
- ASS1 (argininosuccinate synthase 1)
- PROS1 (protein S)
- LAGE3 (L antigen family member 3)
- DCAKD (dephospho-CoA kinase domain containing)
- NR1H2 (nuclear receptor subfamily 1 group H member 2)
- ARHGAP26 (Rho GTPase activating protein 26)
- ASGR1 (asialoglycoprotein receptor 1)
- ANKHD1 (ankyrin repeat and KH domain containing 1)
- CPNE6 (copine 6)
- SNCA (synuclein alpha)
- CARMIL1 (capping protein regulator and myosin 1 linker 1)
- APAF1 (apoptotic peptidase activating factor 1)
- CLN3 (CLN3 lysosomal/endosomal transmembrane protein, battenin)
- AGO1 (argonaute RISC component 1)
- CASKIN2 (CASK interacting protein 2)
- PMAIP1 (phorbol-12-myristate-13-acetate-induced protein 1)
- JMJD6 (jumonji domain containing 6, arginine demethylase and lysine hydroxylase)
- NPC1 (NPC intracellular cholesterol transporter 1)
- EIF4EBP1 (eukaryotic translation initiation factor 4E binding protein 1)
- ARL3 (ARF like GTPase 3)
- XPNPEP2 (X-prolyl aminopeptidase 2)
- HDC (histidine decarboxylase)
- GP9 (glycoprotein IX platelet)
- EHMT1 (euchromatic histone lysine methyltransferase 1)
- BMP15 (bone morphogenetic protein 15)
- GRM1 (glutamate metabotropic receptor 1)
- GFI1B (growth factor independent 1B transcriptional repressor)
- CEBPZ (CCAAT enhancer binding protein zeta)
- FOLH1 (folate hydrolase 1)
- ZC2HC1C (zinc finger C2HC-type containing 1C)
- GAS2 (growth arrest specific 2)
- GTF2E2 (general transcription factor IIE subunit 2)
- BAHD1 (bromo adjacent homology domain containing 1)
- GAP43 (growth associated protein 43)
- NOS3 (nitric oxide synthase 3)
- NMT1 (N-myristoyltransferase 1)
- C6orf62 (chromosome 6 open reading frame 62)
- B4GALT1 (beta-1,4-galactosyltransferase 1)
- CDKN2D (cyclin dependent kinase inhibitor 2D)
- ANO2 (anoctamin 2)
- NPR2 (natriuretic peptide receptor 2)
- ATP6V1D (ATPase H+ transporting V1 subunit D)
- GAPDH (glyceraldehyde-3-phosphate dehydrogenase)
- TANC2 (tetratricopeptide repeat, ankyrin repeat and coiled-coil containing 2)
- MAPKAPK5 (MAPK activated protein kinase 5)
- ADGRB3 (adhesion G protein-coupled receptor B3)
- SH3BP5 (SH3 domain binding protein 5)
- CDK10 (cyclin dependent kinase 10)
- CACNA1I (calcium voltage-gated channel subunit alpha1 I)
- BSPRY (B-box and SPRY domain containing)
- CCL5 (C-C motif chemokine ligand 5)
- MELK (maternal embryonic leucine zipper kinase)
- ALOX12 (arachidonate 12-lipoxygenase, 12S type)
- PSME2 (proteasome activator subunit 2)
- ALOX12B (arachidonate 12-lipoxygenase, 12R type)
- DR1 (down-regulator of transcription 1)
- ACOT13 (acyl-CoA thioesterase 13)
- CAPZB (capping actin protein of muscle Z-line subunit beta)
- CIAO3 (cytosolic iron-sulfur assembly component 3)
- NR3C1 (nuclear receptor subfamily 3 group C member 1)
- TUBB6 (tubulin beta 6 class V)
- AKT1 (AKT serine/threonine kinase 1)
- ERN1 (endoplasmic reticulum to nucleus signaling 1)
- EPHB1 (EPH receptor B1)
- CILP (cartilage intermediate layer protein)
- TGFBR2 (transforming growth factor beta receptor 2)
- ASAH1 (N-acylsphingosine amidohydrolase 1)
- EP300 (EP300 lysine acetyltransferase)
- ALDOB (aldolase, fructose-bisphosphate B)
- ADAM23 (ADAM metallopeptidase domain 23)
- ITCH (itchy E3 ubiquitin protein ligase)
- BABAM2 (BRISC and BRCA1 A complex member 2)
- CD55 (CD55 molecule (Cromer blood group))
- CDHR1 (cadherin related family member 1)
- ERLIN1 (ER lipid raft associated 1)
